Silenced gene: MAPKAPK3
Species: Homo sapiens
Database: CM4AI KOLF21J CRISPRi Gene Perturbation Atlas, Harmonizome

Up-regulated genes (221):
ABCG4, ACTL10, ADAM7, ADIPOQ, AMER2, ANKRD2, APOA1, AREG, ARF4, ARFGEF3, ARID3B, ARMH2, ARRB2, ARSG, ASB9, ASPA, ATOH1, BAIAP2, BHMT, BHMT2, BIRC3, BMP3, BMP8A, BTNL3, CACNA1S,
CAPSL, CBLN3, CCDC152, CD28, CD63, CEACAM20, CEP135, CHADL, CHIT1, CHRND, CIDEA, CIMAP1C, CIMAP1D, CKM, CLEC12A, CNTNAP3B, COL3A1, COMMD2, COX8C, CRIPTO, CSF3R, CSTA, CX3CL1, CXCL16, CYP1A1,
CYP2D6, DEFB131B, DIP2A, DLX4, DMRTC1B, DMXL2, DNAJC5G, DRC7, EMX2, ENOSF1, EPB42, FAM131A, FAM78A, FAM9B, FER1L6, FFAR2, FGR, FRK, GASK1B, GJB5, GLUD2, GOLGA8N, GPAT2, GPR179, GPR183,
GRM6, GSTM5, GZMM, H2AC15, HCRTR2, HES3, HFE, HLA-DOA, HLA-DQA2, IL24, IL2RA, IL5RA, ILK, ITK, ITPKA, KAZALD1, KCNA5, KCND1, KCNF1, KCNJ15, KIF4B, KL, KLK3, KRTAP5-4, LAT2,
LGI1, LILRA2, LMOD2, LOC124905976, LOC124906010, LRRC31, LRRC43, LRRC61, LRRIQ4, MLIP, MOG, MPV17L2, MR1, MSX2, MT1M, MTMR3, MUC1, MUC20, MYOM2, NDUFAF6, NGB, NIPSNAP3B, NISCH, NKX6-1, NLRP2B,
NPIPB7, NR5A1, NRSN1, NSG1, NUGGC, NXPE2, OR13A1, OR14A2, OR2AG1, OR2J2, OR2L2, OR4D9, OR5A1, OR6F1, OSGIN1, OSR2, OTOP2, P2RY6, PAIP2B, PAX2, PCDH12, PCDHGA12, PDE6C, PEX3, PF4V1,
PGAM5, PIKFYVE, PILRB, PLAAT2, PLCD4, PLEK2, PMEPA1, PPEF2, PPP1R3G, PSMA7, PTH1R, RASSF10, RAX, RBFOX1, RBX1, RGS13, RGS22, RGS8, RNF166, RNF183, RORA, RPEL1, RRAGA, RTBDN, RTP3,
RUMY3, S100B, SBSN, SGPP2, SLC15A4, SLC22A9, SLC26A4, SLC2A2, SLC2A5, SLC38A10, SLC39A12, SMAD9, SMCO3, SMIM23, SMYD1, SPATA31A6, SPMAP1, SRI, STEAP4, STX2, SUSD2, TAC1, TBC1D26, TBX22, TCF21,
TDRD10, TEX13C, TGFB1, TGM6, TIFAB, TMEM223, TMEM238L, TMEM40, TMPRSS6, TNFRSF8, TNNI1, TRIM72, TRIM74, TSPAN19, TSPAN4, WDR64, WNT11, ZBED5, ZNF843, ZNG1B, ZP2
